Organism: Homo sapiens
Source: Enrichr library LINCS L1000 Chem Pert Consensus Sigs
Set type: genes differentially expressed after treatment with a drug or compound
Resource: https://maayanlab.cloud/sigcom-lincs/#/Download

Up-regulated or higher (248):
KRT8, TACSTD2, PERP, PPFIBP2, RNASE6, PLAAT1, DEGS1, CPS1, AKR1C1, DAP, NVL, UCP2, SLC6A8, CNOT3, RBFOX1, CDH1, LYPD3, MBOAT7, IPCEF1, HSPA8, NEFH, LDB3, LCP1, S100P, MLPH,
TAGLN2, BTBD3, NID2, BSG, AKR1B10, ACTG2, NKG7, ABCC5, BUD31, TARP, ABCA2, POU2AF1, REEP1, BASP1, PPARG, SFN, TSPAN1, MYBPC1, CCDC86, ADCY1, CENPB, COL4A5, TBL1X, MAT2A, APOD,
PLPP2, NR2F1, PSCA, KRT14, HK2, CXCL9, INSM1, TGM2, ELF5, CHST2, ATP2A1, ATP11B, JCHAIN, SFTPB, TNIP1, LSP1, MAF, EPHA3, RACGAP1, CALML5, NKX3-1, PIP, RELB, COTL1, LTF,
DHRS3, GNB2, ERBIN, UBQLN2, APOBEC3B, ZIC1, S100A7, VIPR1, TMEM259, HSD17B2, CA2, DSE, SCGB1A1, PMP22, C1QA, TRIP6, CCNB1, NPTN, PDLIM5, TCF4, IL13RA2, PLPP3, ACTC1, CCL5, ACP5,
CDS1, SPTSSA, TES, CAMK2N1, TFF1, CD36, MSMB, GOLGA8A, SLC14A1, AKR1C2, FCMR, GCLC, PTGS2, IL7R, KRT17, PPP3CA, HMGCS2, RAB9A, GBP1, SFTPA2, FXYD3, GJA1, TMEM158, MAP7, AGTR1,
GSDME, MAPK6, NELL2, LUM, S100A2, UBE2M, KRT13, EAPP, TPD52L2, SDC4, GPNMB, GDPD5, PDGFC, AP2M1, CSGALNACT1, PLS1, CCNB2, CHST1, PARVB, TMEM106B, TMSB15A, MAP3K5, RNASE1, ADAT1, TBC1D9,
EPB41L4B, RBM3, PLK2, HLA-DQA1, AGR2, MICAL2, LSM5, SIK1, OAZ3, PEX11A, MARCKSL1, NTRK2, KRT7, RTN1, HINT1, INHBB, SRC, PEG10, SH3BGR, PRKAR2B, HSPB8, NR4A2, SEC61G, TFRC, CCNB1IP1,
AQP3, FUCA1, COL7A1, ATP2A3, GZMK, KLRK1, CASD1, DST, LGALS3BP, CUL1, MAOB, POMZP3, DUSP5, CLCA2, CXCL13, EZR, GPX4, GNAS, COL4A2, MOSPD1, CDC42, GCLM, SH3GLB2, CHN1, TCTA,
HES1, LTBP1, KLK2, SERPINI1, PFKL, FAM13A, CD8A, GRWD1, CNTNAP2, ATP13A3, SLC39A8, MPZL2, ITPRID2, CSTA, TGFA, PRPF4, CD79A, KRT18, EIF5A, TRIB2, PHACTR2, HBD, TUFT1, BBOF1, CLPX,
HOPX, MOK, MET, CLDN4, MB, AMIGO2, PCLO, ABL1, WFDC1, FOXG1, ARPC1A, AKR1B1, CDK19, CD44, GNA11, SOX9, DLGAP4, RBM47, TGFB1, TLE5, DCLK1, ATP2B1, IL2RG

Down-regulated or lower (248):
ABAT, ACAA1, ACAD8, ACAT2, ACKR3, ADD3, ADGRG2, ADRA2A, AEBP1, AKR1A1, ALDH1A3, ALDH2, ANKRD10, APBB2, AREG, ARG2, ARHGEF40, ARMCX2, ASNSD1, ASPN, ASRGL1, ASS1, ATP10B, BARD1, BBOX1,
BST2, C1QTNF3, C1R, C1S, CALCA, CARHSP1, CAVIN3, CCN1, CCN2, CD99, CDC20, CDH11, CDKN1B, CEBPD, CFI, CHI3L1, CHRNA3, CIAO3, CILP, CLEC11A, CLEC2B, CLIC5, CLNS1A, COL10A1, COL11A1,
COL14A1, COMP, CP, CPE, CRK, CXCL12, CXCL14, DDB2, DHCR24, DIO1, DNAJB1, DPEP1, E2F2, ECM1, EFEMP1, EIF1AY, ELANE, EMP1, ESR1, EXT2, F13A1, FABP1, FABP4, FBXL12, FLRT2,
FMO1, FMOD, FN1, FOXJ3, FOXO1, FRAT2, G0S2, GALNT2, GAS1, GASK1B, GATA2, GATA6, GLDC, GLUL, GMDS, GPC3, GPX7, GSDMD, HAT1, HIPK3, HMOX1, HOXC6, HP, HSD17B12, HSPA6,
IARS2, ICAM2, IFI16, IFIT2, IFIT3, IFITM2, IGFBP4, IGFBP5, IL17RB, IL6ST, INPP5F, ISLR, ITGB1BP1, JAM2, KCNE4, KCTD12, KLF7, KLK10, KLK11, L1TD1, LGALS4, LMCD1, LMO2, LOX, LPAR2,
LRRC17, LRRC41, LZTS3, MAB21L2, MAFB, MAL, MAPK13, MAPK14, MGP, MRPL16, MRPL17, MRPS16, MSL1, MSLN, MSMO1, MT1G, MT1H, MT1HL1, MT1X, MXRA8, MYB, NCK1, NOD2, NPR3, NPTX2,
NPY1R, NRCAM, NUDT11, NYNRIN, OGN, OLFML3, OMD, ORM1, OSMR, PCK1, PCTP, PDGFRA, PDGFRL, PDHX, PDZD2, PDZK1IP1, PELI1, PELI2, PFKFB3, PGAM1, PHACTR1, PIPOX, PKP2, PLAT, PLSCR1,
PLSCR4, PNMA8A, PRELP, PROM1, PRPH, PRRG1, PRSS3, PSIP1, PTDSS1, PTGER3, PTS, PTX3, RABGGTB, RAMP1, RARRES2, RBM34, RGCC, RIPK2, RNF44, RNH1, RPS4Y1, RUNX1T1, S100A8, SCG2, SERPINA3,
SERPINB1, SERPINB4, SERPINB6, SERPINE2, SERPING1, SFRP1, SFRP4, SLC1A1, SLC2A3, SLC75A1, SLC9A6, SMARCA1, SMC1A, SMYD3, SOX17, SRPX2, SSBP2, STAT3, STC2, STON1, STUB1, SYBU, SYT17, TCN1, TERF2IP,
TFF3, TGFBR2, THAP11, THBS1, THBS2, THBS4, TIMP3, TLR4, TMBIM1, TREM1, TRIM22, TSC22D3, TUBB2B, TXNIP, UCHL1, VAT1, VAV3, VNN1, WBP1L, ZBTB16, ZNF185, ZNF423, ZW10

Gene list: Rotigotine
